Organism: Homo sapiens
Source: Enrichr library RummaGEO DrugPerturbations 2025
Set type: genes differentially expressed after treatment with a drug or compound
Resource: https://rummageo.com/

Up-regulated or higher (676):
ABAT, ABCC8, ABHD3, ACADL, ACCS, ACD, ACOXL, ACSS2, ACSS3, ACTA2, ACYP2, ADAMTS16, ADAMTS18, ADRA2B, ALDH1A3, ALDH1L1, ALKBH3, ALOX5, ALPG, ALS2CL, AMBN, AMOTL1, AMPD3, AMPH, ANK1,
ANKRD37, ANO3, ANO9, ANXA2, ANXA3, ANXA8L1, APBA1, APCDD1, APLP2, APOLD1, ARHGAP40, ARHGEF16, ARHGEF7, ARL4C, ARMCX1, ARPC5L, ARPIN-AP3S2, ARSD, ASB9, ATF3, ATP10D, ATP12A, ATP2B4, ATP7B, ATP8B1,
ATP9A, AVEN, B3GNT2, BACE1, BANK1, BCOR, BDKRB2, BDNF, BHLHE40, BMF, BRK1, BSPRY, BTBD10, BTG1, BTG2, BTG4, C11orf71, C19orf33, C1orf53, C1orf94, C2CD4C, C2orf68, C5, CACNA2D3, CACNG8,
CASP4, CASP9, CBR3, CBX4, CCDC196, CCDC197, CCDC198, CCL20, CCL24, CCN3, CCNA1, CCNL2, CD59, CD69, CD9, CD99, CDC42BPG, CDCP1, CDH13, CDH4, CDK2, CDKN1C, CDKN2B, CDKN2C, CDON,
CDPF1, CDS2, CDX2, CEACAM5, CEMIP2, CHMP1B, CHRM1, CHRNA4, CHST1, CHST15, CITED2, CLDN9, CLIC5, CLSTN2, CMPK2, CMTM3, CNKSR1, CNNM1, CNTN1, CNTN5, COL17A1, COL4A1, COL4A3, COL4A4, COL5A1,
COMMD7, CREG2, CRISPLD2, CRLF1, CRYBG1, CSRNP1, CSRP1, CST1, CSTF1, CTNND1, CTSO, CUX2, CXCL1, CXCL16, CXCL2, CXCL8, CXCR4, CYP2C9, DAPK1, DCHS2, DCLK1, DDX60L, DGKB, DMKN, DMRT2,
DNAI2, DNAJB8, DNAJC15, DNAJC9, DNASE1, DPYSL2, DSPP, DTX1, DTX4, DUSP10, DUSP12, DUSP4, DUSP5, DUXB, DYNLL1, DYSF, ECEL1, EDIL3, EFEMP2, EFNB2, EGR3, EHBP1L1, ELF3, ELFN1, ELFN2,
EMP1, EMP2, EN2, ENPEP, EPAS1, EPHA10, EPHB6, EPS8L2, EPSTI1, ERBB3, ESM1, ETS2, ETV3, EVX1, EXOC4, EXT2, F11R, F2RL3, F3, FA2H, FAM111A, FAM111B, FAM168A, FAM217A, FAM220A,
FAM43A, FAM78B, FBLL1, FBN3, FBXL16, FBXO27, FBXW2, FGD5, FGF12, FGFR2, FHDC1, FIBCD1, FLT1, FLT3, FMNL1, FMO4, FMO5, FN1, FNDC1, FOLH1, FOS, FOSB, FOSL2, FOXB1, FOXC2,
FOXF1, FOXO1, FOXQ1, FPGT-TNNI3K, FRMD1, FTH1, FUCA1, FUT9, FXYD4, FXYD6-FXYD2, FZR1, GABRB1, GADD45B, GAPVD1, GATA3, GCNT1, GDF15, GFY, GID8, GJB3, GLB1, GLE1, GLYATL1, GLYATL1B, GLYATL2,
GMNN, GPC5, GPC6, GPR107, GPRC5A, GPX3, GRIK3, GSDME, GSN, GTF2IRD2B, GYG2, GZF1, H1-0, H2AC4, H2AC6, H2BC11, H2BC21, H2BC26, H3-5, HAAO, HDAC9, HES2, HEY1, HHLA1, HIBADH,
HLA-B, HLA-DQB2, HOXA3, HOXA5, HOXA7, HR, HRNR, IBSP, ICA1, ICAM1, ID1, ID2, IDUA, IER2, IER3, IER5, IER5L, IFNE, IGF1R, IGF2, IGFBP3, IGFBP7, IGSF11, IKZF2, IL32,
IL36G, IL9, ING1, INHBB, INSM1, INSRR, INTS6, IRF5, IRF7, IRGQ, IRS2, ISLR2, ITGA3, ITM2B, IZUMO1R, JPH3, KBTBD6, KBTBD7, KCNA5, KCNA6, KCNC1, KCND3, KCNK1, KCNK9, KCNQ3,
KCTD12, KIAA0040, KIF12, KISS1R, KLF10, KLF12, KLF4, KLF5, KLF9, KLHL12, KLHL20, KLK1, KRT1, KRT16, KRT17, L1CAM, L3MBTL4, LACC1, LAMA2, LAMB3, LDLRAD1, LDLRAD4, LFNG, LGALS3, LHFPL6,
LIMS2, LIPT2, LOC102724023, LOC102724428, LONP1, LOXL4, LPL, LRAT, LRATD1, LRATD2, LRFN2, LRRC51, LRRK1, LRRN1, LSR, LTB, LVRN, LYL1, LYPD1, LYSMD1, MAF, MAFB, MAFK, MAN1C1, MAP6,
MAPKAP1, MATN2, MATN3, MCOLN3, MEGF11, MEGF6, MEIS3, MEX3B, MFSD6, MLNR, MN1, MOXD1, MPPED1, MPZ, MPZL3, MRFAP1L1, MRPL16, MSANTD3, MSL3, MSMB, MSX2, MYBPC1, MYCN, MYL9, MYO5B,
MYOM3, N4BP2L1, N4BP3, NACAD, NAP1L3, NCALD, NCSTN, NECTIN4, NEFL, NFKBIA, NFKBIZ, NHLH2, NKAIN2, NKX2-2, NOVA2, NPC2, NPNT, NPTXR, NR4A1, NR4A2, NR4A3, NR5A2, NRARP, NRIP3, NSG1,
NTAN1, NTF3, NTNG2, NXPH3, OAS3, OLFM1, OLFML2A, OLIG3, ONECUT3, OPTN, OR7G2, ORAI3, OSMR, OSTF1, OTUD1, P4HA2, PARP12, PARP14, PARP3, PAX7, PBLD, PCBD2, PCDH11Y, PCDH9, PCDHB10,
PCDHB12, PCDHGA4, PCK1, PCNA, PCSK2, PDGFA, PDLIM7, PER3, PGPEP1L, PHLDB2, PHYHD1, PIANP, PIEZO2, PKP3, PLAAT3, PLEKHG4, PLEKHN1, PLK2, PLPP3, PLPP6, PLPPR3, PLTP, PLXNA4, PLXNB3, PMEPA1,
PNMA2, PNRC1, POU3F1, PPIAL4G, PPIC, PPM1B, PPP1R15A, PPP1R1C, PPP1R3D, PPP3CA, PRDM6, PRKCB, PRKG2, PROSER1, PRR15, PRSS22, PRUNE2, PSD4, PSEN1, PTGER4, PTGR1, PTGS2, PXDN, RAB2B, RAB3A,
RAB5B, RAET1L, RALB, RBBP7, RBM8A, RCBTB2, RECK, REXO2, RFPL4AL1, RGL3, RHOB, RHOU, RIPK4, RNASEH2A, RNF122, RNF20, RORA, RSAD2, RTF2, S100A10, SAMD9L, SCAMP5, SCGB1D2, SCN3B, SCRN1,
SDC4, SDK1, SDR16C5, SEPTIN8, SERPING1, SGK1, SGPP2, SH2D6, SH3GL2, SHANK2, SHOC1, SHOX, SIGLEC8, SLAIN1, SLC12A6, SLC20A1, SLC24A1, SLC25A2, SLC25A30, SLC27A3, SLC2A10, SLC2A3, SLC38A1, SLC6A14, SLCO4C1,
SMAD7, SMAD9, SMIM24, SMIM32, SMPD1, SNAI2, SNAP91, SNN, SNX19, SOCS3, SOWAHA, SOX2, SOX9, SP100, SPA17, SPATA18, SPINT1, SPMIP10, SPRING1, SPRY2, SRPK3, SSTR5, SSX4B, ST6GALNAC2, STC1,
STK4, STRA6, STS, STX11, STYK1, STYXL1, SUCLA2, SULT1C4, SUN1, SVEP1, SVOPL, SYCE2, SYK, SYT12, SYT6, TAPBP, TBC1D9, TENT5A, TEX53, TFAP2A, TFAP2C, TGFA, TGFB1, TGFB1I1, TGIF1,
THBD, THSD1, THSD4, TIGD3, TJP2, TK2, TLX3, TMC4, TMEM132B, TMEM134, TMEM203, TMEM268, TMEM9B, TMSB4X, TNFAIP2, TNFAIP3, TNFRSF11A, TNFSF9, TNS3, TOB1, TOR1A, TP53I3, TP53INP2, TPD52L2, TPRG1L,
TPST1, TPT1, TRABD2A, TRAF1, TRIM29, TRIM36, TRIM44, TRIM67, TRMT9B, TRPC6, TSC1, TSC22D1, TSC22D3, TSPYL4, TYMS, UBE2QL1, UMPS, UNC93A, VCX, VEPH1, VGLL3, VPS35L, VSIG10, VWA5A, WDR64,
WNT10A, WNT6, WNT7B, WNT9A, WWC3, ZBTB32, ZFP36, ZFP36L1, ZFR2, ZNF141, ZNF311, ZNF331, ZNF45, ZNF469, ZNF479, ZNF487, ZNF503, ZNF525, ZNF703, ZNF747, ZNF780A, ZNF790, ZNF853, ZRSR2, ZSCAN4,
ZSCAN9

Down-regulated or lower (602):
RPL19, FYCO1, RRP1B, ATAT1, AOC2, ACLY, TEX19, NOS1AP, MTHFD1L, CAMSAP1, SLC61A1, GRPEL1, FXYD7, AREG, JAGN1, DNAAF9, PYDC1, RIBC2, FAM53B, FKBP4, EIF4B, ACVRL1, SARS1, COX10, GJB7,
ARHGAP22, PSMD11, ZBTB9, ULK2, NDRG1, FXR2, PBDC1, LTA, CCT3, AIFM1, PRKDC, ATIC, CHRDL1, ALKBH5, NONO, DDR2, NLGN3, PGK1, APEX1, SREBF1, PDCD11, AMIGO2, FOXRED2, BST2, AGPAT4,
LAMA1, COL13A1, CA8, TRIM14, WDR5, ACVR1B, NANOS2, RNF24, IKBKB, ADCY4, PRDX4, ALDH18A1, PTCH1, MPRIP, FHAD1, CHRNB4, TRERF1, GABARAP, GPRC5B, UBE3C, LCNL1, RGPD1, MASP2, SLC29A1, TSR1,
TBX1, ARHGEF10, EIF3D, COL4A6, NBPF8, RCC2, MAGEC2, LONRF3, HOXC4, ZDHHC9, NALF2, FUNDC2, HSPA12B, POLR3D, HLA-DMA, GAL3ST1, ARRB2, IRAK1, STRADA, SFXN4, OSBP2, CECR2, URB1, PDPK1, LAS1L,
TADA2A, LARP1, KIF20A, UBAC2, MRPS15, FAIM2, SLC22A7, TFCP2L1, PCID2, CYP2E1, USP18, MFSD2A, CA12, TULP3, PTRH2, TPST2, TPD52L1, SLC39A14, ZBED4, CNNM2, ASIC1, PHKA1, MRTO4, SEPHS1, KIAA1671,
UCHL1, DCLK2, URB2, HSCB, GREB1, CFH, HSP90AB1, FITM2, FAM110B, CERS6, ENDOU, BCL6B, ZNRF3, RNASE7, ARMCX6, VTA1, ANKH, ARL17B, JCAD, MAP3K15, MAMLD1, MED10, SLC7A10, VDR, FCRLA,
FASTKD5, RPL23, SLC6A8, TUB, NSD2, GTF2IRD1, POLR3A, DESI2, JPH1, MRPS7, PHKA2, FLII, PITPNC1, SLC12A8, PTGDS, NSUN4, PEX5, PTDSS1, RSAD1, WASF3, KPNB1, MRAS, NOP2, NFX1, SMAGP,
SMTNL2, CTNNA1, TOP3A, ESPL1, PPEF1, GJB2, RFX5, TMEM63C, CYB5D1, COL3A1, CHCHD7, BATF2, COL2A1, MYC, NAT8, DEPDC5, GDNF, FBN1, COLGALT2, C19orf44, PLAT, ELL3, RRP7A, RFLNB, LPIN1,
TLX1, PAXIP1, ADA, TACC2, YARS2, MIURF, PROK2, ENOPH1, C17orf67, SLC25A53, ABCB1, GNAL, ANKS6, THBS2, SLC16A2, SLCO5A1, DUSP3, NOM1, SMIM34, GOLM1, SH2B2, FAM13C, ADRB2, WDR77, TNFRSF21,
TBC1D20, RGS10, DNAJC12, MMACHC, NFRKB, PLD6, CCT5, GPC4, KCNJ8, ABCF2, ZNF250, CCND2, SLITRK5, THEM6, CITED1, SLC4A5, RCL1, PDIA5, TSPAN33, TMEM164, COX7C, TMT1A, NOL12, FTSJ1, MID1IP1,
STARD8, KANSL2, ECI2, PFKM, SLC25A5, ACAD11, AFAP1, EYA1, MSN, PDHA1, EFR3B, AATF, PTP4A3, MTMR4, MACF1, FAM90A1, MLXIPL, ADSL, PABPC4, SLC8A1, RFWD3, SEPTIN6, FBF1, HSBP1L1, GPR179,
CERS1, MPST, TXNDC5, GID4, POU6F1, DYNC2I1, CBX6, GNL3L, PLIN2, KCNS1, GALP, SMARCD3, SMARCD2, MCM4, AQP5, LDHB, SLC6A3, NOA1, EIF5AL1, UTP4, THOC5, RACGAP1, KHDRBS3, LGALS3BP, TTC7B,
STAT5B, GJA5, SOX11, NR2F1, RBM28, BTN3A2, LAMP1, DMD, OVCH1, NR1D1, SPAG5, PLCH1, MEX3A, CTU1, PRKAG1, SCARF2, PFAS, ESX1, RNF166, CHD7, HLA-DOA, PLAC1, MEI4, DHX33, PPIAP40,
LRRC59, PCYT1B, POLA1, SEC14L2, SRP68, TRMT2B, SERPINF1, LYRM4, TNS2, PRR13, STAC3, RPN1, HDGF, PNMA8A, C8orf33, TNFRSF10A, PARP1, FAM120A, MTHFD1, TRIM8, AFF3, HPS4, HM13, ZNF8, EIF2B3,
INO80, SRXN1, PRAME, TCEAL6, CTRL, NBPF14, RAPGEFL1, CASC3, SAMM50, PDSS1, SCLY, TENM1, MANF, ANK2, PROZ, BRSK1, BACE2, DDN, HLA-DPA1, LRIG3, MFAP4, C1QBP, KLF15, NF2, MAPT,
FABP6, PIGL, TTC28, PA2G4, SULF1, MYCBP2, CPLX1, ALDH1B1, FBN2, RAI1, COMT, BCL2L13, DNMT3B, GFOD1, ACACA, ENTR1, ZNF384, CDK5R1, DNAH17, UTP14A, BEND3, TRIM65, SNU13, TMTC4, GRAMD1B,
CD40, ZSCAN18, PEX26, TMEM243, HDDC2, PKNOX2, CPT1B, KIF20B, EEF1B2, JPT1, SENP3, DAZAP2, SEPHS2, PLEKHO1, MYBBP1A, UNK, PSME3, HOXB9, TSPAN11, HNRNPC, MAGED4B, NOLC1, PSMC2, CABLES1, BLMH,
SMIM44, NBPF10, GNAZ, NOP14, MDN1, CHEK2, SMARCD1, HMGA1, DUSP14, CREM, ITPR1, PRPS1L1, RANBP1, GPBAR1, XPO5, GTSE1, WDR45B, AP2B1, DOCK9, CAVIN2, SLC14A2, POLR1D, SDHB, ALDH2, UBE2C,
MYO10, HUWE1, ZNF584, CERK, GNGT2, KYAT1, LETMD1, USP54, EIF3L, ASCC2, C1QL4, RNF185, MYH3, RNF157, NT5C3B, KCNH8, CCDC88C, LPCAT1, PPARGC1B, SH3KBP1, WNT5B, DDX24, AJUBA, AMER1, APOO,
EIF4ENIF1, DFFA, NCAPD2, TANC2, PJA1, NBPF11, SIRAL2, SRI, TAF8, RPS20, NSUN2, UBQLN2, SORD, SMTN, NELL2, RASGEF1A, ARMCX4, ZNF251, DDIT3, SOX3, CS, QPRT, SLC1A3, YPEL2, HOOK2,
RASL10B, RASSF3, ST3GAL1, EMP3, SLC47A1, PDXDC1, FOXO3B, PES1, DDX42, PANK2, GGA2, FGD1, EIF4A1, PATZ1, COTL1, ZHX2, COL11A1, RTL6, FMNL3, L3HYPDH, NIPSNAP1, MYCL, LAMB1, ADAMTS1, DUSP18,
ZNF850, CHST7, PIP4K2B, GLDC, SEC14L3, POLR1E, CCL15, CTSC, TMEM106C, ATP2A2, RETREG3, DPYSL5, MCTS2, EIF3A, ZNF333, RPL15, RNASET2, DCAF4, RAB40B, CUTC, MYH10, IL13RA2, EFTUD2, SACK1D, LHX4,
SLC11A2, TMEM98, TGFB3, C8orf34, LAMA4, CDHR1, XBP1, BCAP31, MPP3, ZNF16, KCNQ4, TAFA5, TXLNA, BLTP2, SUGP2, R3HDM2, TSPAN7, PYCR1, RPL7, TRIP13, LRRC37A3, FBXL8, ZNF473, TRIM25, RYR2,
PRAF2, UBL4A, APEX2, MRPS5, FLRT2, KLHL13, CRTAP, PROCR, C17orf58, KDM1A, UFD1, RPL26, ITPRIPL1, ZNF589, TIMM23, IFT172, FOXK2, PYCR3, MAOA, PARD3, PADI3, DKC1, RSKR, ATP5MC1, ACTN2,
ZNF586, CENPV

Gene set: GSE245270 2 V 3 ISOPROTERENOL HUMAN
Study: GSE245270
